# CPC005 A375 6H-anpirtoline hydrochloride-10.0

Organism: Homo sapiens
Source: Enrichr library LINCS L1000 Chem Pert
Set type: genes differentially expressed after treatment with a drug or compound
Resource: https://clue.io/

Up-regulated or higher (37):
ARHGAP33, DNAAF2, EIF1B, CCNH, ADCY2, BLNK, EIF1AX, CLDN7, HBB, PPARG, ARHGEF7, CLEC7A, DPF2, RB1, RARB, HESX1, GCAT, CELSR3, PRB1, ABLIM1, ARPP19, MTCL1, BIRC5, CYP1A1, CREB1,
CD8B, NMT1, CLN3, NTRK2, ARFRP1, FBXL6, GADD45B, BLOC1S1, CAPRIN1, EIF5A, COCH, CENPM

Down-regulated or lower (58):
ABCB6, ACAA2, ADAM17, ANXA7, APOA1, APOOL, ARHGEF18, ATF5, ATP1B1, ATP2B1, BCAR3, BCKDHB, BCL6, BRD3OS, CAPG, CCND2, CHRNA2, COPZ1, CYP2E1, DDX31, DR1, DTX2, DUSP7, ENDOU, ERO1A,
EXOSC4, FSD1, FTSJ1, HFE, HSPG2, ICA1, IDUA, IGHM, ITGB1BP1, ITPR1, IVD, JPT2, KCND3, KNOP1, LIN7A, MLEC, MTERF4, NFKBIB, NPHP4, NR4A3, OGT, PGGT1B, PPBP, PPP1R14B, PRUNE1,
REEP4, TAFAZZIN, TANC2, TBC1D1, TBC1D9B, TSKU, UBQLN2, YME1L1
